Organism: Homo sapiens
Source: Enrichr library LINCS L1000 Chem Pert
Set type: genes differentially expressed after treatment with a drug or compound
Resource: https://clue.io/

Up-regulated or higher (58):
- WIPF2 (WAS/WASL interacting protein family member 2)
- CLCN7 (Cl-/H+ antiporter 7)
- NTRK2 (neurotrophic receptor tyrosine kinase 2)
- CSN2 (casein beta)
- RARB (retinoic acid receptor beta)
- CD47 (CD47 molecule)
- BTN3A3 (butyrophilin subfamily 3 member A3)
- ATP6V0E1 (ATPase H+ transporting V0 subunit e1)
- ABHD2 (abhydrolase domain containing 2, acylglycerol lipase)
- BBS10 (Bardet-Biedl syndrome 10)
- AKAP8 (A-kinase anchoring protein 8)
- GNAT1 (G protein subunit alpha transducin 1)
- CACNB1 (calcium voltage-gated channel auxiliary subunit beta 1)
- GCAT (glycine C-acetyltransferase)
- HFE (homeostatic iron regulator)
- CTTN (cortactin)
- BTF3 (basic transcription factor 3)
- CANT1 (calcium activated nucleotidase 1)
- BUB1 (BUB1 mitotic checkpoint serine/threonine kinase)
- CEACAM1 (CEA cell adhesion molecule 1)
- HERPUD1 (homocysteine inducible ER protein with ubiquitin like domain 1)
- DNAJA2 (DnaJ heat shock protein family (Hsp40) member A2)
- PNLIPRP2 (pancreatic lipase related protein 2 (gene/pseudogene))
- SMAD3 (SMAD family member 3)
- ANXA2P1 (annexin A2 pseudogene 1)
- RRP12 (ribosomal RNA processing 12 homolog)
- AFF1 (ALF transcription elongation factor 1)
- EDA2R (ectodysplasin A2 receptor)
- SOX11 (SRY-box transcription factor 11)
- FUT9 (fucosyltransferase 9)
- CEP135 (centrosomal protein 135)
- PUM2 (pumilio RNA binding family member 2)
- C6orf62 (chromosome 6 open reading frame 62)
- ZNF787 (zinc finger protein 787)
- RAB3GAP2 (RAB3 GTPase activating non-catalytic protein subunit 2)
- WNT7A (Wnt family member 7A)
- EPHA7 (EPH receptor A7)
- AFM (afamin)
- ADK (adenosine kinase)
- NR2F6 (nuclear receptor subfamily 2 group F member 6)
- BEND5 (BEN domain containing 5)
- ITFG2 (integrin alpha FG-GAP repeat containing 2)
- PMPCA (peptidase, mitochondrial processing subunit alpha)
- SNX6 (sorting nexin 6)
- PIK3CA (phosphatidylinositol-4,5-bisphosphate 3-kinase catalytic subunit alpha)
- ZNHIT3 (zinc finger HIT-type containing 3)
- FN1 (fibronectin 1)
- WSB2 (WD repeat and SOCS box containing 2)
- MELK (maternal embryonic leucine zipper kinase)
- ATP13A1 (ATPase 13A1)
- CREBZF (CREB/ATF bZIP transcription factor)
- GSK3A (glycogen synthase kinase 3 alpha)
- TNFRSF4 (TNF receptor superfamily member 4)
- HSPA8 (heat shock protein family A (Hsp70) member 8)
- DRD1 (dopamine receptor D1)
- ST3GAL6 (ST3 beta-galactoside alpha-2,3-sialyltransferase 6)
- AKR1A1 (aldo-keto reductase family 1 member A1)
- DCAF6 (DDB1 and CUL4 associated factor 6)

Down-regulated or lower (34):
- CD84 (CD84 molecule)
- IGHMBP2 (immunoglobulin mu DNA binding protein 2)
- MPZL1 (myelin protein zero like 1)
- ID3 (inhibitor of DNA binding 3)
- ZNF132 (zinc finger protein 132)
- MVB12B (multivesicular body subunit 12B)
- SLC19A4P (solute carrier family 19 member 4, pseudogene)
- CNOT4 (CCR4-NOT transcription complex subunit 4)
- KCND3 (potassium voltage-gated channel subfamily D member 3)
- ODAD2 (outer dynein arm docking complex subunit 2)
- BEX4 (brain expressed X-linked 4)
- FAM131B (family with sequence similarity 131 member B)
- TANC2 (tetratricopeptide repeat, ankyrin repeat and coiled-coil containing 2)
- BCL6 (BCL6 transcription repressor)
- ECPAS (Ecm29 proteasome adaptor and scaffold)
- ALDOA (aldolase, fructose-bisphosphate A)
- COX7A2 (cytochrome c oxidase subunit 7A2)
- ID4 (inhibitor of DNA binding 4)
- CD27 (CD27 molecule)
- DRP2 (dystrophin related protein 2)
- CPNE6 (copine 6)
- DOK4 (docking protein 4)
- MEAK7 (MTOR associated protein MEAK7)
- DDX5 (DEAD-box helicase 5)
- CEACAM3 (CEA cell adhesion molecule 3)
- COX7B (cytochrome c oxidase subunit 7B)
- FTSJ1 (FtsJ RNA 2'-O-methyltransferase 1)
- PRPF18 (pre-mRNA processing factor 18)
- OR10J1 (olfactory receptor family 10 subfamily J member 1)
- HOXB8 (homeobox B8)
- ADAM23 (ADAM metallopeptidase domain 23)
- PTMA (prothymosin alpha)
- FOLH1 (folate hydrolase 1)
- CA14 (carbonic anhydrase 14)

Set: CPC015 NPC 24H-tiabendazole-10.0
